# FXR1

Organism: Homo sapiens
Source: CM4AI KOLF21J CRISPRi Gene Perturbation Atlas, Harmonizome

Up-regulated genes (275):
GJB3 CABP4 LEF1 AJM1 RSF1 TBC1D28 ERF FIMP1 CIMIP2B CHST5 TBC1D3I GFI1 SYN2 NFIX ADSL CHTF18 SPINT4 COL15A1 SMLR1 PCDH12 GAPDHS GPR55 PLEKHA5 UIMC1 LRRC37A2
OTOS GDPGP1 NMUR1 CORO6 IL23R PRKCA DEPTOR NCF4 SEC14L6 NCR3LG1 HEPACAM TMEM151A ANKRD33B KCNK9 AKAP14 PADI4 GOLGA8K CD52 WDR64 ATG4D CSRP3 KANK1 KCTD21 PRDM13 SELENOH
CHRFAM7A ESAM DNASE2B RFESD PCDHB8 GMNC ZC3HC1 SLC4A2 NUDT4 PLA2G4B TEKT2 GRAP TMPRSS11E RERGL TRARG1 GPR179 CHD4 CABP7 ABCA8 IARS2 TMEM59L KIF15 GRIA2 GALNT13 FRG2C
KLHL34 AKR1C2 ALPG SCGN LPCAT2 NPFFR1 TACR1 TMEM45B COPZ1 ZNF804A GNGT2 LRRC24 C1orf87 CAVIN1 LHFPL7 UBAP2 MAN2B2 HUS1B OR5P3 OR52H1 RNASE6 SCFD1 FABP12 MMP9 SSX3
PRPH NEU4 TM4SF20 CRHBP GGN GLIPR1 TMEM123 BAZ2B PPP2R2A RASGRF1 BMP8A IRX3 C22orf42 ACTL6B VSIR NLRP5 NXPH3 ZNF248 OAZ3 GGT1 EMCN CARD9 FGF18 BPTF HSPA1L
PIGZ ADAMTS13 MS4A4E C8orf89 HTD2 WFDC13 BTK PVRIG GPR17 DRP2 OR6F1 TEKTIP1 MYH7B FPR1 SERPINC1 ETV7 KCNA2 GBP4 SLC22A11 RAB5B LIPC PTP4A1 SPINK1 GPRC6A SLX1A
PLPPR5 SLC35A3 GAD1 APEH RTF1 PRDM6 TEX53 ASL GPR22 CGB7 CIROZ WHRN CCNB3 SP110 PNLIPRP2 ZC3H12D DOCK10 SSTR4 CYP26B1 PRKCI OVOL1 CA7 CRHR1 NAA25 F5
ZNF705B RRP1 UGT8 SIGLEC15 SLC9A5 THOC2 FOXP2 ACOT12 KCNIP1 LAMA4 IMPG1 TRIM66 GBP6 AP5S1 C8orf58 PAX3 GPATCH3 SNX29 SIAH3 PCDH18 PXDC1 SCIN ZNF471 EPO MS4A6E
RAG1 SUPT5H ALDH1L1 TFAP2D HMGCLL1 ZNF630 ZNF850 GNG5B NRIP2 HMX3 CASP4 CDKN2C ZNF740 TARM1 TMEM150B XCR1 PCDHB1 PSMD5 ECM1 RNH1 WSB2 NOTO IER5L STMN1 ANKRD53
TM7SF3 PRR4 TTL SMIM32 HOMER2 CD19 GATA2 AP3B1 SEL1L2 FAM174B CCR4 SLC5A3 OR51M1 TMEM114 DEPDC5 AKR1D1 FEZ1 TLNRD1 KMO EXOSC1 ZCCHC7 ORM2 KLK6 VPREB3 SEZ6L
BCL10 ADAMTSL2 LOC124900192 PCDHA7 MZB1 TRMT9B CCL27 SLC30A2 AOPEP TPBGL NYX GTF2F2 HNF4A PRSS36 GDNF MRPS23 SPDYE4 TNS4 ASTL C1QTNF8 FMO1 FOXS1 CDH15 GPR52 SLC9C2
